Organism: Homo sapiens
Source: Enrichr library Gene Perturbations from GEO
Set type: genes differentially expressed after knockdown, knockout, mutation or overexpression of the named gene
Resource: http://www.ncbi.nlm.nih.gov/geo/

Up-regulated or higher (137):
- AFF2 (ALF transcription elongation factor 2)
- PLCB4 (phospholipase C beta 4)
- NTNG1 (netrin G1)
- PAWR (pro-apoptotic WT1 regulator)
- B4GALT4 (beta-1,4-galactosyltransferase 4)
- GPX8 (glutathione peroxidase 8 (putative))
- ENOPH1 (enolase-phosphatase 1)
- GPD2 (glycerol-3-phosphate dehydrogenase 2)
- ANGPT1 (angiopoietin 1)
- PLSCR4 (phospholipid scramblase 4)
- STX12 (syntaxin 12)
- ABHD10 (abhydrolase domain containing 10, depalmitoylase)
- DPCD (deleted in primary ciliary dyskinesia homolog (mouse))
- KRAS (KRas proto-oncogene, GTPase)
- RMND5A (required for meiotic nuclear division 5 homolog A)
- ASNS (asparagine synthetase (glutamine-hydrolyzing))
- GPCPD1 (glycerophosphocholine phosphodiesterase 1)
- CFAP418 (cilia and flagella associated protein 418)
- CHAC1 (ChaC glutathione specific gamma-glutamylcyclotransferase 1)
- SLC7A11 (solute carrier family 7 member 11)
- GBP3 (guanylate binding protein 3)
- SLC4A4 (solute carrier family 4 member 4)
- HMGCS1 (3-hydroxy-3-methylglutaryl-CoA synthase 1)
- USP41P (ubiquitin specific peptidase 41, pseudogene)
- LBH (LBH regulator of Wnt signaling pathway)
- FEZ2 (fasciculation and elongation protein zeta 2)
- RC3H2 (ring finger and CCCH-type domains 2)
- PRPS1 (phosphoribosyl pyrophosphate synthetase 1)
- RBM24 (RNA binding motif protein 24)
- DNAJB4 (DnaJ heat shock protein family (Hsp40) member B4)
- C5orf22 (chromosome 5 open reading frame 22)
- VEPH1 (ventricular zone expressed PH domain containing 1)
- SLC39A14 (solute carrier family 39 member 14)
- BTBD1 (BTB domain containing 1)
- MSMO1 (methylsterol monooxygenase 1)
- ADAMTSL1 (ADAMTS like 1)
- TMEM106A (transmembrane protein 106A)
- MIR492 (microRNA 492)
- SMOC2 (SPARC related modular calcium binding 2)
- IMPACT (impact RWD domain protein)
- HTR2A (5-hydroxytryptamine receptor 2A)
- CACUL1 (CDK2 associated cullin domain 1)
- TMEM254 (transmembrane protein 254)
- PARP3 (poly(ADP-ribose) polymerase family member 3)
- COPS8 (COP9 signalosome subunit 8)
- DLAT (dihydrolipoamide S-acetyltransferase)
- BCORP1 (BCL6 corepressor pseudogene 1)
- ARRDC4 (arrestin domain containing 4)
- GALNT7 (polypeptide N-acetylgalactosaminyltransferase 7)
- CYRIB (CYFIP related Rac1 interactor B)
- ELOVL6 (ELOVL fatty acid elongase 6)
- KCTD20 (potassium channel tetramerization domain containing 20)
- SUMO1 (small ubiquitin like modifier 1)
- TMEM267 (transmembrane protein 267)
- PCK2 (phosphoenolpyruvate carboxykinase 2, mitochondrial)
- CLNS1A (chloride nucleotide-sensitive channel 1A)
- SP110 (SP110 nuclear body protein)
- ADAMTS9 (ADAM metallopeptidase with thrombospondin type 1 motif 9)
- RDH11 (retinol dehydrogenase 11)
- TSPAN18 (tetraspanin 18)
- CSNK1A1 (casein kinase 1 alpha 1)
- PNPLA3 (patatin like domain 3, 1-acylglycerol-3-phosphate O-acyltransferase)
- ACTC1 (actin alpha cardiac muscle 1)
- ZMAT3 (zinc finger matrin-type 3)
- RFTN2 (raftlin family member 2)
- EIF4EBP1 (eukaryotic translation initiation factor 4E binding protein 1)
- FLRT3 (fibronectin leucine rich transmembrane protein 3)
- KIAA0040 (KIAA0040)
- STYX (serine/threonine/tyrosine interacting protein)
- GTF3C6 (general transcription factor IIIC subunit 6)
- PDHX (pyruvate dehydrogenase complex component X)
- SNRNP27 (small nuclear ribonucleoprotein U4/U6.U5 subunit 27)
- KRTAP2-3 (keratin associated protein 2-3)
- SLC2A14 (solute carrier family 2 member 14)
- HBEGF (heparin binding EGF like growth factor)
- SMARCD1 (SWI/SNF related BAF chromatin remodeling complex subunit D1)
- INIP (INTS3 and NABP interacting protein)
- PRELID3B (PRELI domain containing 3B)
- PSG3 (pregnancy specific beta-1-glycoprotein 3)
- RAB21 (RAB21, member RAS oncogene family)
- SGPP1 (sphingosine-1-phosphate phosphatase 1)
- HMBOX1 (homeobox containing 1)
- HOMER1 (homer scaffold protein 1)
- CTH (cystathionine gamma-lyase)
- SEMA7A (semaphorin 7A (JohnMiltonHagen blood group))
- USP46 (ubiquitin specific peptidase 46)
- LIX1L (limb and CNS expressed 1 like)
- NRK (Nik related kinase)
- CHD7 (chromodomain helicase DNA binding protein 7)
- KRT19 (keratin 19)
- ALDH1L2 (aldehyde dehydrogenase 1 family member L2)
- MTHFD2 (methylenetetrahydrofolate dehydrogenase (NADP+ dependent) 2, methenyltetrahydrofolate cyclohydrolase)
- NKAPD1 (NKAP domain containing 1)
- ANKRD40 (ankyrin repeat domain 40)
- UBA3 (ubiquitin like modifier activating enzyme 3)
- SERP1 (stress associated endoplasmic reticulum protein 1)
- CILK1 (ciliogenesis associated kinase 1)
- TMEM41B (transmembrane protein 41B)
- MPC1 (mitochondrial pyruvate carrier 1)
- PDCD1LG2 (programmed cell death 1 ligand 2)
- ADGRL4 (adhesion G protein-coupled receptor L4)
- NFIA (nuclear factor I A)
- ADAM9 (ADAM metallopeptidase domain 9)
- KRT34 (keratin 34)
- POGLUT1 (protein O-glucosyltransferase 1)
- MTRF1L (mitochondrial translation release factor 1 like)
- WASF3 (WASP family member 3)
- NRG1 (neuregulin 1)
- TFPI (tissue factor pathway inhibitor)
- LYPD6B (LY6/PLAUR domain containing 6B)
- HK2 (hexokinase 2)
- SELENOT (selenoprotein T)
- KGD4 (alpha-ketoglutarate dehydrogenase subunit 4)
- MYCT1 (MYC target 1)
- FERMT2 (FERM domain containing kindlin 2)
- RPAP3 (RNA polymerase II associated protein 3)
- ALPK2 (alpha kinase 2)
- ALDH1B1 (aldehyde dehydrogenase 1 family member B1)
- CLDND1 (claudin domain containing 1)
- SCD (stearoyl-CoA desaturase)
- ARL4D (ARF like GTPase 4D)
- KRTAP1-1 (keratin associated protein 1-1)
- FCF1 (FCF1 rRNA-processing protein)
- LINC01356 (long independently transcribed non-coding RNA 1356)
- SLC2A3 (solute carrier family 2 member 3)
- ABCD3 (ATP binding cassette subfamily D member 3)
- ACER3 (alkaline ceramidase 3)
- NCOA2 (nuclear receptor coactivator 2)
- GYS1 (glycogen synthase 1)
- NIPSNAP3A (nipsnap homolog 3A)
- LMOD1 (leiomodin 1)
- RHEB (Ras homolog, mTORC1 binding)
- LDHB (lactate dehydrogenase B)
- MAPK8 (mitogen-activated protein kinase 8)
- ANKIB1 (ankyrin repeat and IBR domain containing 1)
- ULBP3 (UL16 binding protein 3)
- CDK8 (cyclin dependent kinase 8)

Down-regulated or lower (463):
AADAC, ABCA6, ABCA8, ABCA9, ABHD13, ACADM, ACADSB, ACBD5, ACOX1, ACSL4, ADAMTS5, ADH1B, AFF4, AFG2A, AGL, AJAP1, AKT3, ANKRD10, ANLN, AP3M1, AP5M1, APAF1, API5, APOBEC3B, AQP1,
ARHGAP11A, ARHGAP19, ARK2N, ARL5B, AS3MT, ASF1B, ASPM, ASPN, ATAD2, ATP11A, ATP13A3, ATP9A, ATPSCKMT, AURKA, AURKB, B3GNT5, B4GALT6, BARD1, BBX, BDKRB1, BLM, BLOC1S2, BLOC1S6, BRCA1, BRCA2,
BRI3BP, BRIP1, BUB1, BUB1B, C18orf54, C3orf80, C4orf46, C5, C6orf62, CAMK4, CARNMT1, CCNA2, CCNB1, CCNB2, CCNC, CCNE2, CCNF, CCNG1, CD200, CD46, CDC20, CDC23, CDC45, CDC50A, CDC6,
CDC7, CDCA2, CDCA4, CDCA5, CDCA8, CDH2, CDK1, CDK6, CDKN3, CELF2, CENPA, CENPE, CENPF, CENPI, CENPK, CENPQ, CEP55, CEP97, CFAP97, CGGBP1, CHAF1B, CHAMP1, CHEK1, CHI3L1, CHORDC1,
CIP2A, CIT, CKAP2, CKAP2L, CLSPN, CLTA, CMKLR1, CMPK1, COG2, COX15, COX18, CRBN, CREBRF, CREBZF, CTSB, CTSK, DCAF17, DEPDC1, DEPDC1B, DIAPH3, DICER1, DIPK2A, DLGAP5, DNAJC1, DNM1,
DOCK4, DPH3, DPP4, DRAM1, DSG2, DSP, DTL, E2F8, ECT2, EDEM3, EDNRB, EEA1, EFCAB14, ELAVL1, ENTPD7, ERI1, ERMP1, ERO1A, ESCO2, ESM1, ESPL1, ETV4, EVI2B, EXO1, EZH2,
F2RL1, F2RL2, FABP3, FAM111B, FAM91A1, FANCB, FANCD2, FANCE, FANCI, FBXO11, FBXO21, FBXO28, FBXO5, FCHSD2, FEN1, FIGNL1, FKTN, FLJ44715, FLNB, FLRT2, FOXM1, FOXN2, FZD6, G3BP2, GABBR2,
GALNT12, GAS2L3, GEM, GINS1, GINS2, GINS4, GK, GMFB, GMPR, GNA13, GNAI3, GOLM2, GOLT1B, GPR137C, GPSM2, GTSE1, H1-1, H1-5, H2AC21, H2AC4, H2AC7, H2BC14, H2BC3, H2BC7, H2BC9,
H3C1, H3C11, H3C12, H3C13, H3C2, H3C7, H4C13, H4C14, H4C15, H4C3, H4C4, HASPIN, HELLS, HERPUD2, HJURP, HLTF, HMMR, HNRNPH1, HOOK3, HP1BP3, HSDL2, HSPA4L, IFITM1, IL1RN, IL6,
IPMK, IQGAP3, ISM1, ITGA2, ITGA6, ITGB8, ITPRID2, JKAMP, KCNJ15, KCNJ2, KIAA1549L, KIF11, KIF14, KIF15, KIF18A, KIF18B, KIF20B, KIF23, KIF2C, KIF4A, KLHL24, KNL1, KNTC1, LGR4, LHFPL2,
LIMS3-LOC440895, LIN7C, LINC02901, LMNB1, LMO3, LOC100133315, LRCH2, LRIG1, LRRC58, LRRCC1, LYZ, MAD2L1, MASTL, MCM10, MCM4, MCM7, MCM8, MCU, MCUB, MELK, MFSD1, MGLL, MIR21, MIS18A, MKI67,
MKRN1, MMP1, MMS22L, MND1, MOB1A, MPDZ, MRPS6, MTBP, MTFR2, MTPN, MTSS1, MTX3, MYBL2, NCAPD2, NCAPG, NCAPG2, NCAPH, NCBP1, NDC80, NEIL3, NEK2, NEMP1, NHSL3, NPTX1, NT5C3A,
NUF2, NUP155, NUSAP1, OIP5, OSBPL1A, OSBPL8, OSTM1, PAFAH1B2, PAPSS2, PBK, PBRM1, PCLAF, PCNA, PDCD4, PDE12, PDK3, PER3, PGM2L1, PGRMC1, PHF3, PHLPP2, PID1, PIK3CB, PIKFYVE, PLEKHA1,
PLK1, PLK4, POLD3, POLE2, POLQ, POPDC1, PPL, PPP4R2, PRC1, PRDM4, PRIM1, PRKAA2, PRR11, PRTFDC1, PSIP1, PTAR1, PTPRG, PTPRK, PTTG1, PURB, RAB27B, RACGAP1, RAD51, RAD51AP1, RAVER2,
RBM7, RCN2, RECQL, RFC3, RGS17, RICTOR, RNF168, RNF24, RPRD1B, RPS6KA3, RPSAP52, RRAGD, RRM2, RRM2B, RUMY1, RUMY4, RYBP, SAT1, SDCBP, SEPTIN10, SERBP1, SERTAD4, SFXN1, SGIP1, SGMS2,
SGO1, SGO2, SHCBP1, SIKE1, SKA1, SKP2, SLC12A2, SLC12A6, SLC1A3, SLC22A3, SLC23A2, SLC25A30, SLC25A40, SLC35A3, SLC35B4, SLC46A3, SLC5A3, SLC6A15, SLC9A6, SLITRK4, SLK, SMC1A, SNORD14E, SOD1, SPAG5,
SPC24, SPC25, SPIN1, SPIN4, SREK1IP1, SRPK2, SSPN, SSX2IP, STC1, STIL, STK32B, STMN1, STMN2, SUCLG2, SULF1, SVIP, SYT11, TACC3, TCEA1, TCF19, TFPI2, TFRC, TGFBR1, TICRR, TK1,
TLCD4, TM9SF3, TMCC1, TMEM106C, TMEM185B, TMEM64, TMEM87B, TMPO, TMX1, TNRC6C, TNXB, TOP2A, TOR1B, TP53INP1, TPX2, TRIP13, TROAP, TRPC1, TTK, UBE2C, UBE2T, UBXN2A, UBXN2B, UFL1, UGP2,
UHMK1, VSTM4, WASF1, WDHD1, WDR76, WEE1, XIAP, XRCC2, ZBTB41, ZC3HAV1L, ZFAND1, ZGRF1, ZYG11B

Set: LMO3 KD human GSE41712 sample 1783
Study: GSE41712
